TUBA1A
Homo sapiens, CM4AI KOLF21J CRISPRi Gene Perturbation Atlas, Harmonizome

Up-regulated genes (218):
TMEM40, GJA3, ABCC11, PSCA, ACY3, OR52N4, LIMS3, COL20A1, AIPL1, VWC2, SIDT1, TCN1, TGM6, HLA-C, DNASE1L2, CER1, PLA2G2C, CLVS1, UGT1A7, SLC46A2, H3-5, AQP10, PENK, MYNN, NPC2,
PECAM1, S100Z, HMGCLL1, KAZALD1, TCAF2, KCND3, LITAFD, GPR3, SPMIP9, CYP2D6, TSPO2, ZNF843, EXOC3L4, FAM25A, KRT27, GATM, SEPTIN14, WNT9A, NXPE1, TEX55, MAMDC4, TMPRSS3, LGALS2, GARIN1A, SFTA2,
APOF, COXFA4L2, CRELD1, CISH, SMCO4, CD33, KIF9, FUT5, PRG2, GOLGA8J, SUGCT, MIP, YTHDF3, CACNG2, TOM1, SIM1, SBK3, OR2B6, ITLN2, CNTN6, GPR171, C10orf105, TPPP2, ALOX15B, UMOD,
C1QTNF9B, MPI, FIGLA, NPIPA9, TTPA, GLT6D1, KCNK3, KHDC3L, OR5H14, RGSL1, RHCG, CCDC9B, SIGLEC9, WDR76, MLN, TYRP1, TMEM176A, TRADD, RDH8, RSAD2, SLC25A19, GABRA1, SH3TC2, CBY2, PCDHGB4,
GPR52, TBC1D28, C21orf58, TTR, FANCE, SPEGNB, PHACTR4, OVCH1, CXorf65, GH1, SYP, SLC25A43, SP4, GPR150, ADGRG3, DMRT1, RHOU, CCR8, SLC28A2, TTC7B, NFILZ, LRRC57, ADCY4, PABPC1L2A, IL1R1,
SUCLG2, ABCA8, MEIG1, APOBEC3F, CCNB3, SCPEP1, GPR6, RAMP2, ORAI1, SLC6A12, CYP2J2, SOHLH1, C17orf78, TMEM176B, CLEC2A, YY2, DSC1, TLR7, F2, PITX1, CIDEA, GALNT15, NPPC, RSPH4A, PKHD1,
ZBED6, PRR15L, DIPK2B, ITPKA, HLA-DQA1, DRD2, CELF6, CASP4, DMAC2, PNMA8B, SMPX, DALRD3, DUOXA1, ENTPD3, ADGRA1, VCX, NOX3, CCDC25, KCNK2, RSPH1, NFE2, ARHGAP20, HLA-DOB, SAPCD1, ZNF556,
BHLHA9, KAT14, CPLX1, GCKR, C2CD4B, MIOX, MYL7, SLC35E3, TUBB8, WDTC1, BRD1, CLMN, GJA10, OGFRL1, CIMIP7, ZNF705A, MGAT4D, LRRK2, C9orf152, TAGLN, F7, MR1, RGR, TTC22, MAPRE1,
APOC3, SLC9C2, SERPINA10, VTCN1, VCL, UBAP1L, OXA1L, CSAG1, ZIC4, HHIPL2, CCNI2, BIN2, CD209, CFAP74, IRF4, KRT15, PAGE4, ZMIZ2
